Organism: Homo sapiens
Source: Enrichr library HDSigDB Human 2021
Set type: gene signatures collected for Huntington's disease research
Resource: https://www.hdinhd.org/

Genes (22):
CHRFAM7A, SPATA18, SLC30A3, TSHZ2, IRAG2, CHRNA7, COL24A1, TRIM54, CENPF, SLC39A10, NWD2, TWIST2, SATB1, PPP1R1C, LYPD8, FREM3, CCDC3, HTR2A, DCSTAMP, PTGER3, KCNH7, HSPB3

Gene set: Markers Of Lateral Nucleus In Amygdala PMID22996553
Study: PMID:22996553
